# CRCGN013_HEPG2_24H:M18

Organism: Homo sapiens
Source: Harmonizome dataset Carcinogenome Chemical Perturbation Carcinogenicity Signatures
Set type: small molecule perturbation
Association: gene-small molecule perturbation associations by differential expression of gene following small molecule perturbation
Measurement: gene expression by L1000 assay

sodium (e)-4-hydroxy-3-((4-sulfonatonaphthalen-1-yl)diazenyl)naphthalene-1-sulfonate 0.68 um perturbation at 24 h in HEPG2 (Carcinogenome)

Increased expression (17):
SSBP2, INTS3, ABCC5, IKZF1, PEX11A, DYRK3, CHN1, DDX42, MINDY1, PRKCH, GPER1, PPARG, SOCS2, CEP57, IGFBP3, TBPL1, LSP1

Decreased expression (22):
- DNM1L (dynamin 1L)
- GNAS (GNAS complex locus)
- ZDHHC6 (zDHHC palmitoyltransferase 6)
- ZNF586 (zinc finger protein 586)
- HACD3 (3-hydroxyacyl-CoA dehydratase 3)
- LDHD (lactate dehydrogenase D)
- PLK1 (polo like kinase 1)
- RALA (RAS like proto-oncogene A)
- TSPAN4 (tetraspanin 4)
- NRIP1 (nuclear receptor interacting protein 1)
- PCNA (proliferating cell nuclear antigen)
- MARCHF5 (membrane associated ring-CH-type finger 5)
- TLCD3A (TLC domain containing 3A)
- SNX11 (sorting nexin 11)
- CCNB2 (cyclin B2)
- EIF5 (eukaryotic translation initiation factor 5)
- OXA1L (OXA1L mitochondrial inner membrane insertase)
- TLR4 (toll like receptor 4)
- SSTR2 (somatostatin receptor 2)
- BNC1 (basonuclin zinc finger protein 1)
- TMEM259 (transmembrane protein 259)
- DOK2 (docking protein 2)
